Organism: Homo sapiens
Source: Enrichr library LINCS L1000 Chem Pert
Set type: genes differentially expressed after treatment with a drug or compound
Resource: https://clue.io/

Up-regulated or higher (66):
ZNHIT1, NFIB, HEMK1, LMCD1, BBS10, ATP2B2, ARID4B, ZP2, NPAS1, ZNRF4, ALOX5AP, PMS2P3, PMS2P5, SOX11, ABCC6, MRPL24, UTP14A, EDA2R, ERG28, MFSD1, LRP2, RPA1, PPP1CC, ZRSR2, DCAF8,
BCAN, ZYX, GFAP, CCR9, CLCNKB, ZNF93, LSM14A, XPNPEP2, GOLPH3, ATP2A3, POLR1HASP, ATP2B1, PDE4DIP, HDC, CD4, DPYSL4, ZPBP, HLF, AAGAB, ZNF839, KIF17, HLTF, ZZEF1, PPP1R7, NRSN2,
HUS1, CBLB, ITGBL1, CTBP2, LIMCH1, ITGAV, DIPK2B, TMEM97, BAIAP2, NAP1L1, ADAMTS8, ERG, ZNF84, TGFB1, NRTN, ABCA4

Down-regulated or lower (81):
ADGRF5 AGPAT1 AICDA AJAP1 ALDH18A1 ANKRD10 APOC1 APOC4 APRT ARHGAP28 ASIC3 ATG12 ATP6V1C1 CA12 CALM1 CALML5 CALR CAPG CAPNS1 CAPRIN1 CBFA2T2 CCL22 CD164 CD24 CD320
CDC14B CENPC CNOT4 CNR1 COPS8 COX5B COX7A2 COX7B CREBBP CSE1L CTNND1 DENND3 DKC1 DNAH6 DOK4 DPYS DSG2 DTNB DVL3 ECPAS ELK1 EML3 ENPP1 EPOR ESRRA
ETV5 FAM120A GAL GDPD5 GMFB GTPBP1 GYG2 HFE HLA-DRA HMG20B HTR3B L1CAM MOG NGRN NRG1 P2RY13 PPIE PSMD2 RAI14 RALB RHO SNCA SPAG7 SRC STAMBP
SUV39H1 TBP TMEM230 TPD52L2 TWF2 ZNF821

Gene list: CPC016 NEU 24H-ro 31-8220 mesylate-10.0
